# Bovis Bacillus Calmette-Guerin Bcg GSE90748 1

Organism: Homo sapiens
Source: Enrichr library RNAseq Automatic GEO Signatures Human
Set type: genes differentially expressed between conditions of a GEO RNA-seq study

Up-regulated or higher (250):
HYAL2, IGSF6, TMT1A, MTMR14, FAM78A, CIPC, TRIM14, ARHGAP18, SDHD, MILR1, CBX6, LY86, MRM2, HEXB, TEF, TBC1D2B, ARHGAP17, PPP1R7, FGD6, IFNGR2, LY96, MITF, CKAP5, ITGAL, FBXO9,
ACAA1, VPS50, P2RY13, HSPB1, CD74, GTF3C2, CD300LF, SLC12A9, SLAMF8, HDHD2, ATRAID, APPL1, STARD7, LYPLAL1, PLXNB2, PIGU, TIMP2, NEU3, ARPC4, FRMD4B, HMGN3, ZDHHC7, ALDH1A1, CAT, HLA-DPB1,
C1QA, SNX20, DHRS4L2, GCA, CPT2, TNS3, FKBP5, CIAO2A, SPG21, NEK9, QARS, COG4, CRYBG1, DCLRE1B, ITGB2, TNFSF13B, DHRS4, SNX2, IFT122, NAAA, ARHGDIB, EHD4, TMSB4X, ENTPD1, IMPACT,
MDFIC, CD4, NDUFV1, PLXND1, MRPL34, ARL6IP5, PCK2, SLC8B1, GAA, TMEM254, MAN1B1, HLA-DPA1, UBAC1, RCC2, CD81, SCO1, PECAM1, GPR141, PIP5K1C, IDH1, TNFRSF10B, ADCY7, MINK1, MAN2B1, TYROBP,
TWF2, VWA5A, GSN, DOK1, UTP18, EXOC4, SLC66A3, RAP1GDS1, WDR7, TMEM192, RASSF4, RHNO1, ANO5, C1QC, PTPN18, HIBADH, TOMM6, DBNL, INPP5D, NFAM1, SMCO4, RCBTB2, SNX30, FPR3, TP53,
HLA-DMB, APEX1, OSBPL1A, GRK3, LOXL3, HLA-DMA, ADA2, MCM3AP, CLEC7A, IMP3, C1QB, S1PR2, NUP93, NECAP2, PDIK1L, SH3BGRL, TIPE2, DPYSL2, BLTP2, UTRN, SYK, SCP2, SUMF2, LRRK2, ATP5MC2,
MARCHF1, PAK1, RNPEP, COTL1, RWDD2B, NCK1, PARVG, ALDH2, G6PC3, GNB4, NUDT16, NAGLU, UQCR10, VPS45, XPC, PTPA, PRCP, CALHM2, GLB1, ARSB, ITFG1, SUFU, AKR1A1, RPE, MPV17,
SIGLEC7, SNX17, NEK6, ACP2, GTF2I, CTSZ, NLN, EID1, SPRED1, CTSC, TMEM144, RBPJ, SNX5, DPYD, OXA1L, RNF20, DCAF7, TXN2, TLDC2, HSD17B4, MR1, CLEC4A, MGME1, RAP2B, LYZ,
FLVCR2, SAMHD1, FAS, ACOX1, SLCO2B1, PLXNA1, NHLRC3, ASB13, MFSD1, DST, VAMP8, TRIM65, SARS1, CARD9, HAUS4, TMEM69, NAGA, DTWD2, NARS1, TTL, CYBB, CSF3R, CMKLR1, ME1, VASH1,
PRDX3, AP1B1, C1orf54, DERA, TIMM8B, MBNL1, CNPY3, EMC10, RMDN3, SH3BP1, FYB1, TFEC, COX18, ALPK1, NAGK, CD84, ALAD, HLA-DRA, EEF2K, PLXDC2, LST1, SCPEP1, HLA-DRB1, UNC93B1, ARRB1

Down-regulated or lower (250):
ABHD17C, ACSL4, ACSL5, ACTN2, ADNP2, AGO2, ANGPTL4, ARC, AREG, ARID3B, ARMC9, ATP13A3, B3GNT2, B3GNT7, BAALC, BANP, BCL11A, BCL2, BEX2, BMP6, BPGM, BTG3, C11orf96, C12orf57, C2CD4A,
C2CD4B, C3orf52, CCL20, CCL3, CCL3L3, CCR4, CDC42EP3, CDK2, CDKN2B, CDV3, CEMIP, CHIC2, CHPF, CKB, CLDND1, CNST, CREM, CRLF2, CSF2, CSF3, CSNK1E, CTLA4, CTSL, CXCL1, CXCL2,
CXCL3, CXCL8, DNAJB1, DPP4, DUSP1, DUSP4, DYRK3, EAF1, ECEL1, EGR3, EIF1, EIF2AK3, ELK1, ELL, ELOVL7, EPB41L5, EPS15L1, EREG, ERRFI1, ETS1, FCAMR, FCAR, FERMT2, FGF13, FNIP2,
FOSB, FOSL2, FOXP1, FYN, GABPB1, GADD45A, GFPT2, GNG2, GNG4, GPAT4, GPRC5A, GRB10, GRK5, HAS1, HECW2, HES1, HES4, HIVEP2, HSPA1B, ICOS, IGFN1, IL13, IL17F, IL19, IL1B,
IL20, IL23A, IL24, IL36G, IL6, IRAK2, IRGQ, IRS2, JMJD6, JOSD1, KDM5B, KHDRBS3, KIF21B, KLC2, KLF5, KLHL21, KREMEN1, LAT, LIF, MAFK, MALT1, MAP1LC3B, MAP4K4, MAPK6, MAPKAPK2,
MCTP2, MEF2D, MEI1, MET, METRNL, MFSD2A, MME, MMP1, MMP10, MMP3, MPZL1, MTMR11, MUCL1, N4BP3, NAA30, NAV2, NEDD4L, NFKBIZ, NIPAL4, NKX3-1, NNMT, NR1D1, NR4A1, NR4A2, NT5E,
OSBPL8, OSGIN2, OSM, OXSR1, P2RY10, PANX1, PBX4, PDE4D, PDGFA, PGM3, PHLDA1, PIGA, PITPNC1, PKIG, PLAUR, PLEKHG2, PNPLA8, PPIF, PPP1R15A, PPP1R15B, PPP1R3B, PPP4R2, PRKCH, PTGS2, R3HDM4,
RABGEF1, RASA2, RASD1, RASSF8, RBM20, RCAN1, RCSD1, RFX8, RHCG, RHOB, RHOH, RIPK2, RIPOR2, RNF144A, RP11-465B22.3, RP11-61L23.2, RRAD, RRN3, RUNX1, RUSC2, RYBP, S1PR3, SEC24A, SEC61G, SELENOS,
SERPINB2, SERPINB8, SERPIND1, SH2D2A, SH2D3A, SIGLEC15, SLC19A2, SLC24A3, SLC39A14, SLC41A1, SLC6A8, SLC7A5, SLCO4A1, SMTN, SNAI1, SNAPC1, SNX9, SOCS3, SOX5, SP6, SPAG9, SPRED3, SRA1, SRGAP1, SSTR2,
STK17B, STRIP2, STX3, TBC1D7, TENT5C, TEX30, TGIF1, TM4SF1, TMEM263, TNF, TNFSF4, TP53BP2, TPBG, TRAF3IP2, TRIM36, TRMT5, TSLP, TSPYL2, USP12, USP53, XKR8, ZEB1, ZFP36, ZFYVE28, ZFYVE9

Study: GSE90748
